# AKR1B1

Organism: Homo sapiens
Source: CM4AI KOLF21J CRISPRi Gene Perturbation Atlas, Harmonizome

Up-regulated genes (197):
ACBD4, ACKR2, ACSM4, ADGRE3, AIFM3, AKR1B15, ALDH3B1, ALOX15B, AMDHD1, ANKMY2, ANKRD11, AQP7, ARHGEF10, ARL14EP, ASB9, ASCC1, ATG2A, ATOH7, ATP5F1A, ATP6V1C2, ATP8B4, BTBD10, BTNL8, BTNL9, C7orf57,
C8orf74, CACNA1S, CAPNS2, CATSPERT, CCDC47, CCDC77, CCDC9B, CCNO, CD28, CD3E, CD69, CELF6, CERKL, CFAP47, CFB, CFHR5, CHTF8, CLDN22, CLDN5, CLTC, CORO7, CPB1, CRYGN, CSNK2A2IP, CSTA,
DDC, DEFB4A, DGKD, DIRAS2, DNAAF19, DNAH10, DNM1L, DOCK10, DPRX, DUOXA1, ECD, EDN3, ENTREP1, EPHA3, EPO, ERICH6B, ERVW-1, ESR1, EVI2A, FAM177B, FAM180A, FGF18, FMOD, FOSB, GALNT15,
GARIN1A, GBA3, GDF9, GHRH, GJA3, GMNC, GOLGA7B, GRIN1, GUCY1A1, HCST, HGFAC, HLA-DQB2, HMGN2, HNRNPAB, IGFL2, IKZF3, IL10RA, IL12RB1, IL40, IP6K3, IRX5, ITPRID2, KANSL2, KCNK15, KIAA1614,
KIRREL1, KLRK1, KRT82, LHX3, LRRC25, LRRC43, LY6E, LYLDT1, MAGEC3, MAP3K6, MEIG1, MOBP, MRGPRE, MROH5, MRPL33, MT3, MYO1G, MYO5A, NANOG, NDUFB2, NGB, NKX6-1, NPIPA8, NR1I3, NR2F1,
NREP, NUTM2A, OPN5, OR11A1, OR56B2, OR9A4, P4HA1, PCDHB11, PCDHGA7, PGA3, PGC, PITHD1, PIWIL1, PLA2G4B, PLEKHS1, PNMA6F, PPID, PROX2, PRSS38, PSKH2, PTMA, PWP1, RAP1GAP, RBP4, RGS8,
RILPL2, RNF222, ROBO4, ROPN1B, RPS27, SCAF11, SHCBP1L, SIX3, SLC22A9, SLC39A1, SMIM22, SMIM45, SPACA5, SPEM1, STPG3, SUFU, SULT1C3, SV2B, TAP1, TARS2, TBC1D28, TEX53, THPO, TIPE2, TLR1,
TMEM156, TMEM183A, TMOD4, TMPRSS11F, TNFRSF19, TPPP2, TPTE, TRAPPC1, TRIM60, TRPM5, TSPAN8, UBAP2L, UNC5C, UROC1, USF3, VWA7, WIPI1, YY1, ZAR1, ZNF439, ZNF440, ZNF543
